Organism: Homo sapiens
Source: Enrichr library Sciplex Drug Perturbation Signatures 2025
Set type: genes differentially expressed after treatment with a drug or compound
Resource: https://jaspar.elixir.no/

Up-regulated or higher (497):
AAGAB, AATF, ABAT, ABCA5, ABCC5, ABL1, ACBD6, ACTG1, ACTR2, ADAM17, ADAMTS9, ADAR, ADCY1, ADCY9, ADGRA3, ADIPOR2, ADNP, AFF4, AGAP3, AGO3, AHCYL2, AKT1, ANAPC5, ANK3, ANKAR,
ANKRD28, ANKS1A, ANO10, AP1G1, APPBP2, ARF3, ARID1A, ARID4A, ARIH1, ARIH2, ARPC1B, ARTN, ATP2A2, ATP2A3, ATP5F1A, ATP5F1E, ATP6V0D1, ATP8B1, ATP9A, ATRX, AUTS2, AXIN1, BABAM2, BARD1, BAZ1A,
BCAP31, BCAS4, BCR, BICDL2, BMP2K, BMPR1A, BPTF, BRAF, BRIP1, BRWD3, CALM2, CAMK2G, CAMSAP2, CAPNS1, CBX3, CDK13, CDPF1, CDYL2, CEBPZ, CELF1, CEP104, CEP192, CEP95, CERT1, CFAP97D1,
CGN, CHD9, CHPF, CKAP4, CLEC16A, CLNS1A, CLTC, CMSS1, CNBP, CNOT10, COIL, COPE, COPS6, CRKL, CSDE1, CSNK2A2, CTNNA3, CUL1, CUTA, CUX1, CXXC5, CYB561, CYP1B1, CYTH3, DCAF7,
DDAH1, DDB2, DDI2, DDX5, DEK, DENND4A, DGKH, DGKZ, DHRS7, DIAPH2, DIDO1, DLG1, DLG5, DLGAP3, DNAJA1, DNAJB6, DNASE2, DNMBP, DPM1, DPP8, DPP9, DYNLL2, ECPAS, EDA, EEF1A2,
EEF1AKMT4-ECE2, EEF2, EIF2AK4, EIF2S2, EIF3K, EIF4B, EIF4G1, EIF5B, ELOF1, ELOVL1, EPB41L1, EPHA6, ERBB4, ERC2, ESR1, EVI5, EXT1, EZR, FAM13B, FAM168B, FAR1, FARP1, FBXO11, FBXO28, FDPS,
FERMT2, FGF13, FLNA, FLNB, FUBP3, GAPDH, GCN1, GFOD2, GLCE, GLO1, GNA14, GNAS, GNB1, GOLPH3L, GON4L, GRID1, GSN, GTF3C2, H3-3B, HACD3, HDGF, HEATR1, HELZ, HERC1, HIP1,
HMG20B, HNRNPC, HP1BP3, HPRT1, HS2ST1, HS6ST3, HSF1, HSP90AB1, HSPA9, HSPB1, HSPD1, HSPH1, HYOU1, IARS1, IGFBP5, ILF2, IMMP2L, INTS1, INTS6, IPO4, IREB2, IRS1, ITPR2, JAK1, JAK2,
JPH1, JUND, JUP, KAT6B, KAT7, KDM6A, KIAA1191, KLHL22, KMT2A, KMT2C, KPNA6, KRT18, KRT19, KRT8, KTN1, LAMP2, LAMTOR1, LARGE1, LARP1, LARP4, LDAH, LDLRAD4, LGALS12, LGALS3, LIMS1,
LMBR1, LMNB1, LMX1B, LOC112694756, LONRF2, LPP, LRCH3, LRRC58, LRRFIP1, LTAP1, LYRM2, MACROD2, MAGI3, MAP3K13, MAP3K3, MAP7, MAPKAP1, MAPT, MARCHF6, MARCKSL1, MAVS, MB21D2, MBNL3, MCM4, MDM2,
MDN1, MED12L, MED13, METTL8, MFN1, MGAT5, MLPH, MORN1, MRPL13, MTHFD1L, MTOR, MYL6, MZT2A, NAA25, NBPF15, NCKAP1, NCKAP5, NCOA2, NDUFAF6, NFIB, NHLRC2, NIN, NINL, NME1, NOL4L,
NOS1AP, NR1H2, NR6A1, NRAS, NRP1, NSD1, NSMCE2, NT5DC1, NUFIP2, NUP210, NVL, OAZ1, OGDH, PA2G4, PABPC1, PAPOLA, PARD3B, PARP4, PCSK7, PCYT1A, PEAK1, PGRMC2, PHACTR2, PHB1, PHF20,
PHPT1, PHYKPL, PIGX, PIK3C3, PIK3CA, PKIB, PKN2, PLEKHA1, POLE, POM121C, POTEF, PPDPF, PPFIA1, PPIG, PPM1D, PPM1E, PPM1G, PPP2CB, PPP2R3A, PPP2R5E, PPP6R2, PPP6R3, PRKAR1B, PRKCA, PRKCE,
PRKCI, PRKCSH, PRKD2, PRMT3, PROC, PRRC2C, PSMA7, PSMB4, PSMD4, PSMD6, PSMD8, PTGFRN, PTMA, PTMS, PTPN1, PTPN2, PTPN3, PTPRG, PUS7, PYM1, QTMAN, R3HDM1, RAB29, RAB31, RAB3GAP1,
RALA, RALGAPB, RALGPS1, RANBP2, RARS1, RBL1, RDH11, RERE, REV3L, RHOBTB3, RICTOR, RNF10, RNF115, RNF168, RNF213, RNF4, RNPS1, RPL10A, RPL23A, RPL30, RPL37A, RPS18, RPS21, RPS23, RPS24,
RPS3, RPS6KA3, RPS8, RSL1D1, RSL24D1, RUBCN, S100A11, SARS2, SDK1, SEC11A, SENP5, SEPTIN7, SETD5, SF1, SFXN2, SHISA5, SHISA9, SIK3, SIL1, SIN3A, SIPA1L3, SLC27A4, SLC30A5, SLC38A12, SLC39A11,
SLC71A2, SLC75A1, SLC7A2, SLC7A5, SLC7A6, SMAD3, SMG1, SMG6, SMURF2, SND1, SOAT2, SOS1, SOX4, SPATS2, SPINT2, SPPL2A, SRGAP1, SRPK2, SSH2, STAU1, SUCLA2, SUMO2, SVIL, SYDE2, SYNCRIP,
SYT12, SYTL2, TAMM41, TANC2, TAOK1, TASOR, TBC1D9, TBL1X, TCF20, TCFL5, TGFB2, THOC7, THRAP3, THRB, THUMPD2, TLE5, TMEM64, TMSB10, TNFRSF10B, TOP2A, TOP3A, TP53, TPD52L1, TRIM33, TRIO,
TSEN54, TSLIG1, TSPAN13, TTC1, TTC28, TYW1B, UBE2I, UBE2K, UBE2O, UBE2V2, UBE4B, UBL4A, UBTF, UBXN4, UPF1, UQCRFS1, USP13, USP42, USP8, VAV2, VEZT, VGLL4, VTA1, WASF2, WDHD1,
WDR89, WWC1, XBP1, XIAP, XPR1, XRN2, YARS1, YEATS2, YLPM1, ZCCHC7, ZMYM5, ZMYND11, ZNF121, ZNF148, ZNF217, ZNF260, ZNF281, ZNF618, ZNF75D, ZNRF1, ZRANB3, ZSWIM6

Down-regulated or lower (499):
ABCC1, SMC4, CREB3L2, PLXNB2, SCCPDH, CALCR, CEMIP2, WWOX, AK1, KIAA1958, GPATCH8, MEIS1, GLRA3, MTDH, TMBIM6, PIK3R1, IFI27, KYNU, TOP1, RPL14, SLCO3A1, WEE1, RPS12, WWP2, NRIP1,
OGT, CAPZA2, PPP3CA, ZRANB2, MLLT10, UBC, GRHL2, TUBB, RPS9, DCAF5, JPT2, COBL, FAU, NR3C1, ATP8A2, IVD, HMCN1, RMND5B, RPL13A, SEZ6L2, LSM14A, CUL7, PRAG1, CLINT1, UBE2B,
RPS15, DEPTOR, RHOD, SPATS2L, SPRED2, ARF4, SLC38A1, PIK3CB, ACBD5, RUSF1, BAZ1B, MLLT3, BCAR1, SLC19A2, NIPBL, PDLIM7, RPL12, PTPRF, CSE1L, RANBP9, DSG2, ZFHX3, STK24, HEXA, KIF27,
CCDC93, CENPF, PAN3, CHD6, NEO1, MYO1E, ZNF804B, STRN3, RPLP1, GNGT1, AHNAK, IFI6, VMP1, ACTN4, TAF7, CD55, ANKRD11, THADA, ELP2, ZNF100, ATXN1, PRPF38B, MKI67, TIMP1, ARHGEF28,
DSTN, BCL9L, BICRAL, GLYR1, GPSM2, CCDC14, FBXO16, TMED9, PLEKHA8, CCND1, TAC4, KDM2A, FAM91A1, TRIM56, STAG2, FAM107B, MICU1, PRKX, TOB2, MGRN1, THOC2, MYADM, POGZ, RPL18, FBXW7,
EIF3A, FAM174B, MYLIP, ZFR, RCOR1, SUPT20H, FZR1, SEC23A, TMEM164, RSF1, CORO1B, SCD, FAF2, PLCB1, CDK5RAP2, YAP1, UTRN, BCAS1, GREB1, RPS27A, PAK4, SLC30A6, RPL15, PARD3, CCT2,
DHCR7, TMEM150C, GAPVD1, RNASEK, TBL1XR1, DYNC1H1, ZNF638, IDH2, RPRD2, GLG1, ERH, PHACTR4, CAP1, PRR11, SUPT16H, FMN1, ARRB1, CHD4, CTDSPL2, DAAM1, CACUL1, LRP1B, COX6A1, NRDC, CCDC6,
MAP3K1, CLASP2, LGR4, IPO9, DMXL1, CHD1, USP6NL, EIPR1, ZC3HAV1, GORASP2, ATAD2, MCL1, ASF1B, TPM1, ARHGAP11B, TMEM245, TUBA1B, AGR2, HAT1, GAN, ALCAM, FKBP5, SLC6A14, KCNJ3, TPK1,
FOXP1, PRRC2B, TFF3, SPTLC2, SPTSSB, TAPBP, ACYP2, LTBP1, H2AZ1, ABTB2, ZMYM1, YWHAZ, UBE2R2, FLOT1, ARSD, STARD13, COG5, TET2, PPP2R5C, IDI1, HRNR, RPS7, MAP4K3, PTPRS, CEP350,
INPP4B, RASSF8, AFF1, SLC35D4, NPAS3, TMEM87A, GALNT10, TPM4, TMTC3, PDLIM5, SNX13, PIAS1, APLP2, SLC24A3, RERG, RNF130, DLGAP5, NECTIN2, TRIM37, ERRFI1, GRHL1, NPNT, GATA3, UBR3, RASSF3,
EPPK1, SON, SCAF11, BLTP2, TVP23B, LPCAT1, PIP4K2A, UBTD2, TAB2, ARHGDIA, DSPP, NFATC2, SCAPER, PUM1, RGS6, PPIB, VPS13A, GPC6, PREX1, STAT1, NDUFS8, DYNC2H1, PCMT1, POLR2A, TSTD1,
MBD5, SYAP1, MANBA, TENM3, TUBB4B, PTEN, KLHL27, RNASE3, SMURF1, MTSS1, ENO1, GRINA, YWHAE, PDS5A, WWP1, CEP78, MCM8, FARS2, KCNMA1, TLE1, RUNX1, THSD4, HAGH, SELENOS, SLC39A6,
UBE2N, CDC42BPA, TUBD1, LDLR, KLHL5, SMARCA4, NCAPD2, CD81, N4BP2, ARHGAP26, OSGIN2, SNRPB, LCOR, BCAS3, TSPAN9, PPM1K, UBE3D, LITAF, RHPN2, TRPS1, CCSER1, CDC25C, N4BP2L2, SCD5, MYCBP2,
CTCF, CRADD, AREG, SNX6, KIF4A, ITGB1, AKAP13, FTO, UBA2, TASOR2, DAZAP2, SERBP1, TFF1, CFH, MYO6, ZDHHC20, MARF1, CKAP5, SH3BGRL, SCAF8, FANCM, CAPZB, CAMKMT, LNX1, EFNA5,
CTSD, PGCKA1, TFRC, H1-10, RPTOR, SERPINA3, NOP56, RMND1, NF1, CREB1, KIF23, DIP2A, FBXL17, RPN1, LARP4B, BAZ2B, MIDEAS, FXYD3, EIF3E, DCDC2, SYPL1, PPP1R13B, KIF5B, UBXN7, DEGS2,
KIF11, TAPT1, PCNX1, NAALADL2, ITGAV, CSTPP1, GPC1, RPS19, MACF1, ATL3, WWTR1, CHEK2, GLDN, R3HDM2, CADM1, PTBP2, TLK2, COMMD1, RANBP17, CFLAR, H2AX, KIAA1671, METAP2, KNL1, BMPR1B,
GPR137C, WASL, ST8SIA6, FAF1, RHEB, PCNX2, AGAP1, SELENOI, COXFA4, HLA-E, SYNGR2, ZDHHC13, FBXO42, FBL, ENOSF1, PRPF3, EIF2AK2, FN1, ZNF277, IGF1R, MREG, ATP6AP1, MYBL1, AFDN, JPT1,
VPS13B, GFRA1, HIF1A, BICD1, CELSR2, SCUBE2, TEX14, RPS25, MALRD1, CARMIL1, RABGAP1, KNOP1, SLC44A1, RPS6KA5, CALR, CLASP1, PAPSS2, CBX5, PAIP1, BMP7, GNPNAT1, HSPA5, ERC1, MUC16, HS3ST3A1,
RPL28, MEF2A, HNRNPLL, PSME4, SLC9A8, SPNS1, ITGB4, RPS6, GTF2F2, RAB11FIP1, ITSN2, AGO2, SRSF4, VTI1A, SYNE2, DOCK7, LY6E, CELSR1, SLC20A2, RPS6KB1, CLOCK, ZNF609, PCM1, PHGDH, VSIG10,
TMED10, FUCA2, HECTD4, UBA1, HIPK1, CLTA, LGALS3BP, RIGI, JARID2, NAA20, PPP2R5D, TRA2A, CPA6, TPX2, PLEKHM3, LCORL, RNF19A, ITPRID2, AMBRA1, DHX29, GREB1L, SLC1A5, PRXL2A, EHD1

Gene set: MCF7 KI16425 1ΜM 24H
